GPR125 knockdown 96h HCC515
Homo sapiens, Enrichr library L1000 Kinase and GPCR Perturbations

Set type: genes differentially expressed after knockdown, knockout, mutation or overexpression of the named gene
Resource: https://clue.io/

Up-regulated or higher (300):
ACOXL, ACRV1, ACSL6, ADAM2, ADAM3A, ADAMTS20, ADGB, AGBL3, AGTR2, AKAP4, AKAP5, AKIRIN2-AS1, AMELX, ANKRD36BP2, ANKRD7, ANKS1B, AP4M1, ARMC8, ATP1B4, ATP2B3, ATXN2L, ATXN7L1, BPESC1, BTF3P11, BTN2A3P,
C3orf36, CADM4, CADPS, CATR1, CCAR2, CCDC121, CCDC144A, CCDC87, CCDC93, CCHCR1, CDC14A, CDKL5, CDY1, CENPC, CEP152, CEP290, CEP295, CFAP43, CFAP46, CFAP74, CIITA, CNNM1, COL4A1, CPVL, CRYBA1,
CSNK1G1, CT55, CT62, CTAGE1, CUL2, CUL3, CYLC1, CYLC2, CYP2U1, DCAF13, DCAF4, DDX4, DIAPH3, DMC1, DNAH2, DNPEP, DPY19L1P1, DRD3, DVL2, DYM, ELK4, ETV2, EXOSC1, FAABTP, FAM120C,
FAM13C, FAM204A, FAM224A, FARS2, FBXO24, FBXO4, FBXW10B, FCF1, FCGR1A, FDPS, FLJ11292, FLJ11710, FLJ13224, FLJ20712, FLJ21369, FOXL1, FRAS1, FRMD4A, FSCN2, GABRG3, GARNL3, GCM1, GCM2, GIPR, GK2,
GLP2R, GLRA1, GLRA3, GNAT3, GOLGA2P5, GPR135, GPR25, GPR32, GPR4, GPR75, GRB10, GRID2, GRIK3, GRIP1, GRK4, GRM7, GUCY2D, H2AP, H2BC15, H4C4, H4C7, HCRTR1, HDAC6, HECW1, HERC2P3,
HES2, HEXA-AS1, HIGD1B, HLA-DRB4, HNF1A, HNRNPA3P1, HOXD9, HTR7P1, IGH, IL17A, IMPG1, INHA, INSL6, IQCK, IZUMO4, JAK3, KCNV2, KDM4D, KIAA0087, KIAA1654, KIF24, KLC2, KLHL23, KLHL28, L3MBTL1,
LDHAL6B, LDLR, LILRP2, LINC00837, LLPH, LOC100127886, LOC100507284, LOC1720, LOC257152, LOC441204, LOC51145, LOC57399, LOC646934, LOC647070, MAGEB3, MAGEB4, MCF2, MCF2L2, MIA2, MLL4, MLLT10, MORC1, MROH9, MRPS18C, MTRF1L,
MUSK, MYH15, MYLK3, MYO7A, MYO7B, N4BP2L2-IT2, NEUROD4, NIN, NOX3, NR2E3, NRF1, NRIP2, OAZ3, OPRM1, OR11A1, OR2B6, OR2F2, OR2J2, OTUD4, PAK1, PAQR5, PCDH11Y, PCDHA6, PCDHGB6, PDE11A,
PDE12, PDE3A, PDE6C, PEX11A, PGK2, PHLPP2, PIK3CG, PIN1P1, PKD2L2, PLA2G3, PLEKHH3, PNKP, PNLIPRP2, POU1F1, PPIAL4A, PPP1R3A, PPY2P, PREX2, PRO2012, PRO2964, PSORS1C1, PTTG2, PYGO1, RAB40A, RAB40AL,
RAB9BP1, RABIF, RAD21L1, RAD51B, RARS2, RAVER2, RBFOX1, RBMXL2, RELB, RFPL1, RNF32, RPGR, RPL7A, RUNX1, SCARB1, SCN10A, SEC14L4, SFT2D2, SHCBP1L, SIRT5, SLC25A21, SLC25A31, SLC37A4, SLC4A10, SLC5A12,
SMAD5-AS1, SMG7-AS1, SNORA21, SPACA1, SPAM1, SPATA1, SPATA31C2, SPATA31F2P, SPICE1, SPRY4, STAMBPL1, STK16, SUMO1, SYCE1L, TAS2R14, TATDN2, TEX12, TEX28, TEX41, TLL1, TNP2, TRGV5, TRMT44, TRPC5, TRPM3,
TTC21B, TTLL5, TTTY2, UBE2D2, UBQLN3, ULK4, URB1, VENTX, VHL, VPS13A, VSTM4, XCR1, XYLB, YME1L1, ZIC4, ZNF142, ZNF157, ZNF224, ZNF234, ZNF355P, ZNF362, ZNF613, ZNF780B, ZNF81, ZPR1P1

Down-regulated or lower (300):
AAAS, ABCF2, ACADS, ACKR5, ACVR1B, ADAMTS13, ADGRE3, ALG12, AMELY, ANAPC5, ANGPT4, ANKRD40, AOC2, AQP2, ARFGEF2, ARFRP1, ARHGAP1, ARHGEF2, ARHGEF40, ARK2N, ARL4D, ARR3, ASB1, ASMT, ATG10,
ATG13, ATP11A, ATP5PO, ATP6V0A2, BMP10, BPY2, BRCA1, BRF1, BTF3, BTNL2, C14ORF56, C22orf31, CA5BP1, CBL, CCDC134, CCDC57, CCKAR, CCND3, CCT8L2, CDC25A, CDC40, CDC42EP1, CDK5RAP2, CEBPB, CFAP70,
CHMP6, CHRM2, CLEC1B, CLEC4M, CNOT9, COLEC10, CPLANE2, CTNND1, CUL4B, CYP1A2, CYP2C19, CYP2F1, DCAF8, DCLK2, DDR1-DT, DGKQ, DIDO1, DNAJA3, DNASE2B, DPYSL4, DRD4, DUSP3, DUSP6, EAPP, EHMT1,
EIF4EBP2, ENTPD2, ENTPD7, ERCC4, ERICH1, ESRRB, EXOSC2, FAM182B, FAM66D, FAN1, FBXL18, FCN2, FGF23, FKBP15, FRMD8, FSTL4, FZR1, GABRR2, GAS8-AS1, GATA2, GCGR, GEMIN7, GGTLC2, GIGYF2, GIN1,
GLI1, GNAS, GP9, GPR45, GPR50, GRK2, GTPBP1, HDAC2, HEMK1, HEYL, HIPK3, HIVEP3, HJURP, HMG20A, HMGB1, HMGCL, HPSE2, HSD17B3, IGF1R, IGHG1, IL22, IL23A, INCENP, IVD, KANSL3,
KEAP1, KIR2DL2, KPNB1, KRT32, KRT35, KSR1, KXD1, LCAT, LINC01565, LMTK2, LPAL2, LUZP4, LYPLA2P1, MAFK, MAP3K12, MAPK8, MASP2, MCM3AP, MCPH1, MEGF6, METTL3, MIEF1, MIER2, MOCS3, MPC2,
MRM1, MRPS31, MTAP, MTMR3, MTNR1B, MUTYH, NADK, NCAPH2, NCLN, NF2, NHLRC2, NKX6-1, NOL12, NOLC1, NPAP1, NPC1L1, NPY6RP, NR2E1, NUMA1, NUP50, OGFR, OPRL1, OR1F1, OR1F2P, OR2S2,
OR52A1, OSGEP, OXT, PAM16, PARD6B, PAX7, PCDH1, PCDHGC3, PCYT1A, PDCD11, PDE3B, PEX16, PHF2, PIK3CD, PLA2G2E, PLA2G6, PLXNB2, POLDIP3, POLG, POLR1F, POU6F1, PPP2R5A, PPRC1, PRDM16, PRICKLE3,
PRIM1, PRRX2, PSMD9, PTPN12, PYHIN1, RAB27A, RAB3D, RARB, RBBP9, RBM34, RDH8, REST, RGS2, RGS3, RHOBTB2, RPL13, RPL18, RPL24, RPL36A, RPL9, RPS12, RPS15A, RPS16, RPS17, RPS29,
RPS3, RPS6KA6, RRP9, RTEL1, RXRB, SH2D3C, SIGLEC5, SIRT4, SLC25A40, SLC30A5, SLC39A9, SLC4A5, SLC6A5, SMAD3, SMOX, SMPD1, SP1, STAB2, STK38, STMN3, STRN3, SUN2, SYT12, SZRD1, SZT2,
TAB1, TAF6L, TAFAZZIN, TBC1D22A, TBC1D22B, TBX4, TBX6, TCF20, TFIP11, THOC5, THRB, TIMELESS, TLE6, TLX1, TMCO6, TMEM143, TMEM238L, TNFSF9, TNRC6B, TOM1L2, TOP3A, TOP3B, TRIM17, TRIM46, TRIP11,
TRMO, TRMU, TRPV5, TTC22, TUB, TUBGCP2, UAP1L1, UBA3, UBC, UBL4A, ULBP1, UMPS, UNC5C, VPS33A, WDR25, WDR55, XRCC6, YIF1B, YJU2, ZBTB17, ZNF197, ZNF276, ZNF282, ZNF500, ZNF79
